Organism: Homo sapiens
Source: Harmonizome dataset NIBR DRUG-seq U2OS MoA Box Gene Expression Profiles
Set type: drug perturbation
Association: gene-drug perturbation associations by differential expression of gene following drug perturbation
Measurement: gene expression by RNA-seq

Increased expression (16):
C19orf33 RPL37 FAU ATP6V0B RPLP1 RPLP2 MT2A RPS29 RPS15 COX6A1 KISS1 RPL18A SSR4 COX6B1 RPS21 POLR2L

Decreased expression (8):
RPL11, NFKBIA, MYL6, RXYLT1, LRRC37B, RBPJ, ARID1A, PTMA

Set: AD-45-YB25_10uM
Dose=10uM, Buspirone, 5-HT1A Receptor Agonists;ADRA1B partial agonist targeting ADRA1B, HTR1A (Novartis, 2477)
Link: https://pubchem.ncbi.nlm.nih.gov/compound/2477
